Organism: Homo sapiens
Source: Harmonizome dataset LINCS L1000 CMAP Signatures of Differentially Expressed Genes for Small Molecules
Set type: small molecule perturbation
Association: gene-small molecule associations by differential expression of gene following small molecule perturbation
Measurement: gene expression by L1000 assay

Increased expression (164):
SERPINI1, VAMP7, MXRA7, FDFT1, RIMS3, OSBPL8, 1060P11.3, EFHD1, IFI30, MTUS1, PTPN1, NPC1, CD9, SERPINE2, GLRX, PAPSS2, GCH1, ALAD, STAB1, SCD, LRCH4, BNIP3L, IDI1, SPINK1, HLA-A,
CAP1, TSPAN13, FADS3, FABP1, PLAAT3, SPTAN1, MAP1LC3B, WFS1, PROM1, PRSS2, REEP1, DHCR7, NOSIP, HECA, MPC1, AAMDC, ATP2A3, BZW2, HSDL2, IGFBP5, INSIG1, CPD, SLC1A1, MBNL2, ANXA6,
PTTG1IP, ANKRD46, HSPA2, ZBTB18, TIMP3, VAT1, IRF7, GM2A, DYRK3, TXNIP, OSTF1, SPARC, CHN2, SLC46A3, NPC2, CTSA, FOXO4, RRBP1, CTH, CORO1A, MAN1A1, WASHC4, FUCA1, PHKG2, ADCY9,
DCN, DUSP14, RAD9A, IGFBP2, LGMN, LPIN1, TBC1D4, IFI6, MLEC, SPAG9, CYB5R1, ITM2C, ACOT7, PLA2G15, NPRL2, CDKN1C, AGT, ZDHHC11, ATG2A, FAM117A, SELENOW, DNAJB6, HLA-B, TUBB2A, TPST2,
NDRG1, LGALS3BP, DNAJB1, TMSB15A, GLS, SLC9A6, STAT1, WIPI1, PLIN2, MLF1, TM7SF2, WDTC1, SCPEP1, STAR, SNN, FBP1, SORT1, PBXIP1, POLB, ATP6V1D, FN1, NEU1, DLK1, ROGDI, TUFT1,
HSPA1A, CD55, PEG10, STK38, CITED2, MZB1, NANS, RTN2, PCMT1, NEFM, ITM2A, NFIL3, UGCG, ISG15, IGKV1-5, WDR47, RCAN1, MAPT, AVIL, GSN, MICAL1, ENPP1, GOT1, OAT, VCL,
SARAF, PLEKHB1, ALDOC, TKTL1, LIMA1, CYLD, SAT1, CA2, ASMTL, CYFIP2, CASP7, STXBP1, UCP2, CALM1

Decreased expression (144):
- AKAP8 (A-kinase anchoring protein 8)
- AKR1B10 (aldo-keto reductase family 1 member B10)
- AKR1C1 (aldo-keto reductase family 1 member C1)
- AKR1C2 (aldo-keto reductase family 1 member C2)
- ALDH1A1 (aldehyde dehydrogenase 1 family member A1)
- ALDH1A3 (aldehyde dehydrogenase 1 family member A3)
- ALDH3A1 (aldehyde dehydrogenase 3 family member A1)
- ALDH5A1 (aldehyde dehydrogenase 5 family member A1)
- ANP32A (acidic nuclear phosphoprotein 32 family member A)
- ANP32B (acidic nuclear phosphoprotein 32 family member B)
- ANXA1 (annexin A1)
- ARGLU1 (arginine and glutamate rich 1)
- ARL4A (ARF like GTPase 4A)
- ATF1 (activating transcription factor 1)
- ATF5 (activating transcription factor 5)
- BASP1 (brain abundant membrane attached signal protein 1)
- C1R (complement C1r)
- C1S (complement C1s)
- CCDC86 (coiled-coil domain containing 86)
- CCND1 (cyclin D1)
- CEBPD (CCAAT enhancer binding protein delta)
- CFI (complement factor I)
- CFLAR (CASP8 and FADD like apoptosis regulator)
- COL4A5 (collagen type IV alpha 5 chain)
- COL4A6 (collagen type IV alpha 6 chain)
- CXCL2 (C-X-C motif chemokine ligand 2)
- CXCL5 (C-X-C motif chemokine ligand 5)
- CXCL8 (C-X-C motif chemokine ligand 8)
- CYP24A1 (cytochrome P450 family 24 subfamily A member 1)
- DIO2 (iodothyronine deiodinase 2)
- DNPH1 (2'-deoxynucleoside 5'-phosphate N-hydrolase 1)
- DUSP4 (dual specificity phosphatase 4)
- EDN1 (endothelin 1)
- EFS (embryonal Fyn-associated substrate)
- EGFR (epidermal growth factor receptor)
- EMG1 (EMG1 N1-specific pseudouridine methyltransferase)
- EMP3 (epithelial membrane protein 3 (MAM blood group))
- EREG (epiregulin)
- EXOSC4 (exosome component 4)
- FAIM (Fas apoptotic inhibitory molecule)
- FOSL1 (FOS like 1, AP-1 transcription factor subunit)
- FOXM1 (forkhead box M1)
- GABPB1 (GA binding protein transcription factor subunit beta 1)
- GNG11 (G protein subunit gamma 11)
- GPX2 (glutathione peroxidase 2)
- GRIA2 (glutamate ionotropic receptor AMPA type subunit 2)
- GSAP (gamma-secretase activating protein)
- HMBS (hydroxymethylbilane synthase)
- HMGB2 (high mobility group box 2)
- HOXA10 (homeobox A10)
- HOXB7 (homeobox B7)
- ID1 (inhibitor of DNA binding 1)
- ID4 (inhibitor of DNA binding 4)
- IFRD2 (interferon related developmental regulator 2)
- IGFBP6 (insulin like growth factor binding protein 6)
- ILF3 (interleukin enhancer binding factor 3)
- JADE2 (jade family PHD finger 2)
- KANK1 (KN motif and ankyrin repeat domains 1)
- KEAP1 (kelch like ECH associated protein 1)
- KIF18B (kinesin family member 18B)
- KRT6A (keratin 6A)
- KRT6B (keratin 6B)
- KRT7 (keratin 7)
- KYNU (kynureninase)
- LAMC1 (laminin subunit gamma 1)
- LHX2 (LIM homeobox 2)
- LMNB1 (lamin B1)
- LOC100505650
- MAFF (MAF bZIP transcription factor F)
- MDK (midkine)
- MECOM (MDS1 and EVI1 complex locus)
- MEIS2 (Meis homeobox 2)
- MET (MET proto-oncogene, receptor tyrosine kinase)
- METTL3 (methyltransferase 3, N6-adenosine-methyltransferase complex catalytic subunit)
- MLLT11 (MLLT11 transcription factor 7 cofactor)
- MLPH (melanophilin)
- MRPL15 (mitochondrial ribosomal protein L15)
- MTA1 (metastasis associated 1)
- NBN (nibrin)
- NETO2 (neuropilin and tolloid like 2)
- NFKBIA (NFKB inhibitor alpha)
- NME4 (NME/NM23 nucleoside diphosphate kinase 4)
- NR3C1 (nuclear receptor subfamily 3 group C member 1)
- NRIP1 (nuclear receptor interacting protein 1)
- NSMAF (neutral sphingomyelinase activation associated factor)
- NUP62 (nucleoporin 62)
- PDCD2 (programmed cell death 2)
- PDGFA (platelet derived growth factor subunit A)
- PDLIM4 (PDZ and LIM domain 4)
- PFAS (phosphoribosylformylglycinamidine synthase)
- PFDN4 (prefoldin subunit 4)
- PIGB (phosphatidylinositol glycan anchor biosynthesis class B)
- PLK1 (polo like kinase 1)
- PMF1 (polyamine modulated factor 1)
- PON2 (paraoxonase 2)
- PTX3 (pentraxin 3)
- PUS7 (pseudouridine synthase 7)
- RAB11FIP2 (RAB11 family interacting protein 2)
- RBM3 (RNA binding motif protein 3)
- RBMX (RNA binding motif protein X-linked)
- RCN1 (reticulocalbin 1)
- RIN2 (Ras and Rab interactor 2)
- RPIA (ribose 5-phosphate isomerase A)
- RRS1 (regulator of ribosome synthesis 1)
- SENP6 (SUMO specific peptidase 6)
- SFRP1 (secreted frizzled related protein 1)
- SINHCAF (SIN3-HDAC complex associated factor)
- SLC35F2 (solute carrier family 35 member F2)
- SLC7A1 (solute carrier family 7 member 1)
- SLC7A11 (solute carrier family 7 member 11)
- SLCO1B3 (solute carrier organic anion transporter family member 1B3)
- SMAD3 (SMAD family member 3)
- SNRPD1 (small nuclear ribonucleoprotein D1 polypeptide)
- SNRPE (small nuclear ribonucleoprotein polypeptide E)
- SPRR1A (small proline rich protein 1A)
- SPRR1B (small proline rich protein 1B)
- SPRY2 (sprouty RTK signaling antagonist 2)
- SUV39H1 (SUV39H1 histone lysine methyltransferase)
- SYNCRIP (synaptotagmin binding cytoplasmic RNA interacting protein)
- TCERG1 (transcription elongation regulator 1)
- TFAP2A (transcription factor AP-2 alpha)
- TFAP2C (transcription factor AP-2 gamma)
- TGIF1 (TGFB induced factor homeobox 1)
- TGM2 (transglutaminase 2)
- TIMM9 (translocase of inner mitochondrial membrane 9)
- TLCD3A (TLC domain containing 3A)
- TM4SF1 (transmembrane 4 L six family member 1)
- TMX1 (thioredoxin related transmembrane protein 1)
- TNFAIP2 (TNF alpha induced protein 2)
- TP53I3 (tumor protein p53 inducible protein 3)
- TRD (T cell receptor delta locus)
- TRIM16 (tripartite motif containing 16)
- TSKU (tsukushi, small leucine rich proteoglycan)
- UBE2E1 (ubiquitin conjugating enzyme E2 E1)
- UBE2E3 (ubiquitin conjugating enzyme E2 E3)
- UFC1 (ubiquitin-fold modifier conjugating enzyme 1)
- UPK1B (uroplakin 1B)
- USP22 (ubiquitin specific peptidase 22)
- WDR43 (WD repeat domain 43)
- WEE1 (WEE1 G2 checkpoint kinase)
- WNT5A (Wnt family member 5A)
- ZBTB20 (zinc finger and BTB domain containing 20)
- ZFP36L2 (ZFP36 like 2 zinc finger CCCH-type)
- ZNF532 (zinc finger protein 532)

Gene list: BRD-K69840642_HDAC6 inhibitor ISOX_A549_6.0_h_10.0_um
